Gene list: NBAS
Species: Homo sapiens
Database: Harmonizome dataset LINCS L1000 CMAP CRISPR Knockout Consensus Signatures
Description: neuroblastoma amplified sequence. This gene encodes a protein with two leucine zipper domains, a ribosomal protein S14 signature domain and a Sec39 like domain. The protein is thought to be involved in Golgi-to-ER transport. Mutations in this gene are associated with short stature, optic nerve atrophy, and Pelger-Huet anomaly. [provided by RefSeq, Oct 2012] (NCBI Entrez Gene Database, 51594)
Link: https://ncbi.nlm.nih.gov/gene/51594
Set type: gene perturbation
Association: gene-gene associations by differential expression of gene A following perturbation of gene B
Measurement: gene expression by L1000 assay

Increased expression (250):
HS2ST1 RPS4Y1 SYNGR3 TMEM158 S100A8 BMP4 COG7 FABP7 WASHC4 SNX10 S100A7 SPINK2 GLUL IKBKE F12 CCNB1IP1 SLC27A2 NDFIP1 GFAP APOBEC3B TRMT2B GALNT1 ENC1 EREG ADGRE1
KDM5D DMD ATP8B4 IL2RB TMEM14A GPM6A CD84 NAMPT CAMK2N1 PHLDA1 APOC1 DENND2B SLC5A6 SUB1 MAP7 C1RL RNASE6 GGH GBP1 CNR1 CEMIP CD163 SOD2 S100A9 LAPTM5
SAMSN1 SIRT3 CIT AGT CD300A RAD23B DHRS2 TMX1 NRCAM CHI3L2 MCTP1 CSRP3 EDEM3 TCEAL1 HAUS4 SLC2A5 ABHD6 SPCS3 SLC37A4 ASCL1 TSPOAP1 ATP8B1 LTF SV2A FAR2
DHFR ACTR3 OSBPL8 CD59 EIF1AY LAPTM4B VNN1 PTPN22 RGS1 VSNL1 GPR65 SPTSSA LCN2 GPR88 LTBP1 LCP1 ITIH2 UBE2N ZNF91 CADM1 CST7 DDX3Y IKZF1 SOX10 GCLC
CSTA KLHDC3 PADI2 PTPRZ1 EIF3M MYB IGFBP1 GAD1 CCNA2 LARS1 MAD2L1 WEE1 HMGCS2 ARHGEF9 RMND1 CYFIP1 LCP2 MCOLN1 RRM2 PIN1 SELENOF TARP PLBD1 AHSG PPP1CB
QKI ALOX5AP APOC2 ACP2 PLCB1 TNFSF10 FCGBP CYP27A1 RBM3 C1QA EIF2D FGGY PMP2 SLC27A5 HBD PTPN7 ITGAE AMD1 SLC1A3 SEC23A NPIPB3 MAP3K5 MORF4L1 ADM GAP43
CLCN3 PIK3R1 VANGL1 ARRB2 DDX11 ZNF274 CHI3L1 PPP3CB PJA2 CTSB NELL2 MARCHF1 C1QB MAGT1 ANGPT1 DKK4 BCLAF1 CNIH1 SNTB1 UGT2A3 MARCKS UQCRC2 TDO2 ADAT1 HAL
COPS7A LYRM4 ALG6 EHBP1 PI3 TMEM267 MEN1 NTS HTRA1 SLC17A4 MAN1C1 POLE2 RCAN1 NDRG2 CHP1 ERLIN2 FAM216A GNLY PROX1 DNASE1L3 AMACR RHOB CLCA1 CDH3 RAB27A
GNAO1 CD48 TYRP1 ENO2 NDUFA6 NUP37 MAN1A2 IPO7 ADORA2B RNF43 BIN2 GBA3 ANXA6 RABIF TTLL1 ATP11B FAIM2 KYAT3 TMEM38B PKM NBAS NRIP3 LRRC40 NUP133 CBR4
BIRC5 CRYL1 ACTR2 ADAMDEC1 QRSL1 ARHGAP15 CD8A DHTKD1 CD2 MMP12 HOPX ACSM5 STAB1 KMO LAIR2 ZNF266 ARHGDIB YWHAH MFGE8 PPM1H TMEM176A EXTL2 TSPAN6 SLC34A1 S100A10

Decreased expression (250):
FIS1, ADIRF, FABP4, NFATC3, G0S2, XIC, AKR1C3, ZDHHC6, MX1, SFRP1, COL14A1, GULP1, GOLM1, HSPA1A, CCN2, TMSB15A, TFPI2, BTG2, IFI27, SSBP2, PLAAT3, MTUS1, ADAMTS1, MMP1, SCGB1D2,
HOXC6, GREM1, COL6A2, CCL19, BANK1, CA2, OGN, DUSP5, LIMCH1, FSTL1, IFIT1, LUM, CYP4B1, H2AC6, PTGIS, BHLHE41, ASS1, ITIH5, MIR22HG, MMP3, INSR, GNG11, JPT2, MFAP4, CAV1,
SEMA3C, ASPN, CDKN1A, ENPP2, MXI1, IGF1, ARHGAP29, COL16A1, H1-2, KRT7, BTG3, ZNF423, DCN, ATP6V1D, AKAP12, RYBP, RRAD, CHRDL1, STC1, GPRC5A, TNS1, TWIST1, GOLGA8A, ZBED2, SH3BP4,
EGFL6, PDGFRL, H2BC12, INHBA, LAMA2, FHL1, AQP1, IL6, XPO7, GNAS, IFI44L, CTSK, UCP2, H2BC5, PNN, LAMP3, CDC42EP3, SLC38A1, UCHL1, IFI44, HMOX1, MT1E, FLRT3, RGS5, PTGS2,
IFI6, SLIT2, CD93, MECOM, THBS4, COL1A1, RASA4, PEG10, MAB21L1, CDC20, TXLNA, ANXA3, IL1R1, CLIC5, AKR1C2, RAB38, SFRP4, FBLN1, SPINK1, STOM, SSPN, FGFR1, MET, SOBP, IGFBP6,
AEBP1, AMOTL2, MT1G, FBLN2, CILP, TBX3, PDE1A, PGF, SASH1, GAREM1, TMEM243, MXRA5, PCOLCE, DMTF1, PLSCR3, GARS1, PPARG, GSTP1, NFIB, ACKR1, COMP, AHNAK, ADGRG2, SETBP1, PROS1,
AKR1C1, VAMP1, TAP1, APOLD1, WDR45, POU2AF1, AKR1B1, WDR26, CRISPLD2, RUNX1T1, MFAP5, DUSP7, SCGB2A2, ANK2, LTBP2, ZBTB18, CD40, SEMA6A, HBP1, ATP6V0B, HNRNPA1, CCNG2, ISG15, ADCY9, ANO1,
NR4A1, LRRFIP1, JCHAIN, MGP, DNAJB2, C7, PMAIP1, GPNMB, IRS1, IGF1R, ACTA2, DPT, PRDX2, CYTH1, ADAMTS5, CEACAM6, EIF6, LPXN, ID1, ARPC4, CFD, MGMT, TRIM8, RBM47, LY6E,
SGCE, BICC1, COL4A3, MT1X, ISL1, MYRF, UPP1, IGFBP5, RBMS1, ISLR, TIMM17B, HMGN3, GCH1, SLC30A1, ALDH1A3, MT1H, CTBP2, ARG2, NEAT1, KRT17, SYNE3, ZC3HAV1, EPB41L3, APOL1, TMEM140,
EVA1B, MAFG, PLCL1, CEL, GLT8D2, CLIC2, CFH, VEGFC, AOC3, COL6A1, FZD6, PSMD4, C21orf91, STEAP1, CAV2, SERPINB9, PTGDS, KIAA0930, USP22, SEMA3B, DUSP6, ZDHHC11, ZFHX4, LPAR1, COL15A1
